Gene list: Methoxyflurane
Species: Homo sapiens
Database: Enrichr library LINCS L1000 Chem Pert Consensus Sigs
Set type: genes differentially expressed after treatment with a drug or compound
Resource: https://maayanlab.cloud/sigcom-lincs/#/Download

Up-regulated or higher (247):
ABHD5, ABHD6, ACTA1, ACTA2, ACTG2, ACTN2, ADGRG1, ADK, ADRB2, AKR1B1, ALCAM, ANXA1, AQP3, AREG, ARHGDIB, ARHGEF2, ARPC1B, ATF3, AZGP1, BEX4, BHLHE41, BIK, BMP2, BTG3, C1QBP,
C3, C7, CADM1, CALB1, CALML5, CAMK2N1, CASP2, CAV2, CCL4, CCN1, CCT2, CD99, CDC42, CDC42SE1, CDCA4, CDH1, CDO1, CEACAM6, CEBPZ, CES1, CHAC1, CHRNA9, CIAO2B, CITED2, CLEC11A,
CLEC2B, COL10A1, COX7A1, CP, CRABP1, CRELD2, CRK, CRYAB, CSGALNACT2, CSRP2, CST1, CSTA, CXADR, CXCL8, CYB561, CYB5A, CYP4B1, DAAM1, DAPK1, DAZAP2, DEFB1, DHRS3, DIO1, DNAJB9, DSTN,
EDN1, EIF5A, ELF1, EMP1, ENPP4, EPCAM, EPHA3, EPYC, EREG, ESD, ETS1, EZR, F2RL1, F3, FABP7, FAM107A, FGB, FGF13, FOLR1, FOS, FST, FXYD2, GADD45B, GATM, GEM,
GJA1, GLIPR1, GLUD2, GOLGA7, GOLT1B, GPRC5A, GPX3, GRB7, HBB, HGD, HLA-DRA, HLA-DRB1, HMGB3, HOMER2, HOPX, HOXB2, HTRA1, ICAM2, ID1, IGF1R, IKZF1, IL1R1, IMPA2, INHBA, KDSR,
KLK10, KLK5, KLK8, KMO, KRT13, KRT7, KRT81, LBH, LCN2, LIMCH1, LMBRD1, LPXN, LRIG1, LTBP1, LYPLA1, MAFF, MAGT1, MAL, MAPK1IP1L, MIPEP, MMP10, MMP3, MYCL, NEBL, NMB,
NR1H2, NXT1, ODC1, P4HTM, PCK1, PEG3, PELI1, PER2, PERP, PFKFB3, PGAM1, PID1, PIPOX, PKIA, PLEKHA1, PLK1, PLPBP, PLPP1, PLS1, PLS3, PON3, PPIF, PPT1, PRELP, PRKAR2B,
PROX1, PTHLH, PTK2, PTN, PTTG1IP, RAB11FIP1, RAB21, RAB25, RAB4A, RALA, RARRES2, RBM7, RBP1, RGCC, RGS2, RIPK4, RRAS2, S100A9, S100P, SALL1, SC5D, SCEL, SCGB1D2, SEMA3A, SERPINB2,
SINHCAF, SKP1, SLC35G2, SLC38A1, SLC4A4, SLN, SNRPB, SORD, SORL1, SOX4, SPARC, SPARCL1, SPON2, SRPX2, STK17A, SUMO3, SWAP70, SYNE2, SYPL1, TACSTD2, TBL1X, TCF21, TCIM, TEK, TFDP1,
TFPI, TMBIM1, TMEM123, TMEM158, TMEM47, TMEM50B, TNNC1, TPBG, TRIM29, TTN, TUBB2A, UBE2A, UCHL1, VAPB, VSNL1, VWA5A, WWTR1, YIPF6, YWHAE, ZBTB18, ZNF395, ZSCAN18

Down-regulated or lower (243):
ABCB6, ABCC10, ABL1, ADAMDEC1, ADAMTS1, ADARB1, ADGRE5, AEBP1, AGRN, AHI1, AK1, AKR1B10, AKT1, ANAPC2, AP3D1, ARGLU1, ARHGAP44, ASAP2, BCAS1, BIRC7, BRINP2, BTBD3, CACNA1A, CARMIL1, CBFA2T3,
CCL8, CCNL2, CD200, CD36, CD40, CD44, CDA, CDK5RAP3, CEP192, CFB, CHMP2A, CHRDL1, CHST15, CHST2, COL16A1, COL4A5, COPG1, CPB1, CRABP2, CSAD, CXCL5, CYP1B1, CYTH4, DCLK1, DMXL2,
DOCK10, DVL3, ECHDC2, EDF1, EEF1A2, EGFL6, EPB41L2, EPB41L3, ERBB4, ESR1, EXOC7, FAM193A, FAM3C, FANCL, FBXW7, FCGBP, FUT8, GABBR1, GABRE, GAD1, GALNT12, GATA6, GOLGA2, GOLGA8A, GPR17,
GPRC5B, GRIA2, GYS1, HACD1, HERC2, HERC5, HOOK2, HOXC10, HPCAL1, HPGD, HSPA1A, HSPA6, IFI44, INTS3, IQSEC1, ISG15, ITGA2B, ITPRID2, JCHAIN, KCNN4, KCTD3, KHDC4, KLF2, LAP3, LEF1,
LGALS3BP, LONP2, LPCAT4, LSM5, LUC7L3, LUM, MAGEA1, MAGEA12, MAGEA3, MAGEA6, MAP3K5, MAPK8IP3, MDK, MED13L, MEIS2, MET, METRN, METTL3, MICAL1, MICALL2, MINDY1, MLPH, MT1E, MT1F, MT1G,
MT1H, MT1X, MT2A, MTCL1, MX2, NACC2, NEFH, NMNAT2, NMU, NPDC1, NPIPA1, NSMF, NTRK2, NUSAP1, OAS3, OBSL1, OGT, OLFM1, OSBPL10, OXTR, PAQR6, PCGF3, PCOLCE, PCOLCE2, PCSK1,
PDGFC, PGGHG, PIH1D1, PIK3C2B, PILRB, PIP5K1B, PKP4, PLCB3, PLCB4, PLXNA1, PLXNC1, PLXND1, PNISR, PNKP, PPFIA4, PRAME, PRKCA, PROM1, PRRC2B, PSD3, PSRC1, QPCT, RAB26, RAD23B, RALGDS,
RALGPS1, RAPGEF4, RBM5, RBM6, RPL10, RRBP1, RSRP1, RTF1, RXYLT1, SATB2, SCN3A, SEC16A, SELENBP1, SEMA3C, SERPINE2, SERPINI1, SEZ6L2, SH3GLB2, SI, SIGLEC1, SIPA1L1, SIRT3, SLC20A1, SLC25A24, SLC2A6,
SLC35A3, SLC67A1, SLC7A11, SNRNP200, SNRNP70, SNX1, SNX10, SPATA20, SRC, SRRM2, SRSF5, SSBP2, ST3GAL5, STK10, STK38, SULT1A1, SULT1A2, TBC1D9, TBC1D9B, TBCD, TCAF1, TCN1, TENT4A, TFF1, TIMP1,
TLE4, TNS3, TRAF5, TRIB3, TRIM44, TSC1, TSPAN13, UAP1L1, UBE3C, UGT2B17, VAMP1, WLS, XPO7, ZC3H11A, ZDHHC11, ZIC1, ZNF638, ZNF768
